Organism: Homo sapiens
Source: Enrichr library LINCS L1000 Chem Pert
Set type: genes differentially expressed after treatment with a drug or compound
Resource: https://clue.io/

Up-regulated or higher (177):
CAPN9, CCDC59, TAF1A, PLXDC1, HTR5A, LMO4, HDAC2, WASHC3, TBC1D31, C2orf72, C11orf71, CACTIN, DR1, EIF3A, B9D2, ALPK3, ABCC8, RFPL2, NRP1, BAIAP2, STK10, BMP15, LOC100170939, DHRS12, EPS8L1,
EDEM3, CDKN1C, CASP10, PTPRF, RENBP, ZNF329, PRCP, GPER1, ADCYAP1, HBB, F7, PTPRO, COX7A2, NRTN, GRIP2, COL2A1, CD80, CALU, MLLT11, ADAMTS7, ATP2C1, ASIC2, ANP32A, LPCAT4, FAM174C,
BZW2, ANKRA2, ZNF451, SORBS3, ARHGAP6, NQO2, MSRA, MYLK, DDX4, EPAS1, PPIL2, ADAM20, EIF1AX, STAT3, CALM1, ETHE1, CCDC144A, TANC2, LILRB3, UTP25, TP53, PPP1R17, CLCN7, DACT1, PKP3,
FAM53C, MYC, RGS5, SLC37A4, SSTR3, AKT1, CALM2, GADD45A, TCF12, NRF1, CHRNA9, AP3S2, GTF2E2, C2CD2L, SPN, CCND2, ITGB5, PGM1, DCAF11, AKR7A2, COX7B, HRH4, CRISP1, ST8SIA3, CLN8,
PLEKHH3, ERBB3, ACTB, ARPP19, NFKBIA, CHIC2, LAMP2, NRSN2, PROS1, AVEN, DBH, CLCN4, IQGAP1, DYNC1LI1, PPARG, CEP104, TRIM13, HEMK1, SPACA9, SLC3A2, AURKA, C2orf68, APOE, DNASE1L3, IL16,
PRX, KAT8, RIMS2, ASAP2, ANGPTL2, EDEM2, WBP1L, EPS15, F13B, H2BC8, RAD50, CAPRIN1, SLC22A1, CEP97, BAG4, POLG2, EFCAB11, ALOX5AP, PTPRC, FYN, KRT10, MAPKBP1, ARHGEF10, ATXN2L, DAG1,
AASS, PNP, MSX1, SYNGR3, LYRM1, ATP5MG, ALDH7A1, COPZ2, PLS1, CCNA2, EN2, BHMT2, EFR3B, AGRN, CDKN2D, PDLIM2, DCX, NOL3, PODXL, BMP3, FAM90A1, MRPS16, RPL5, PTPN22, AICDA,
VWA7, BAP1

Down-regulated or lower (132):
- AASDHPPT (aminoadipate-semialdehyde dehydrogenase-phosphopantetheinyl transferase)
- ACSL5 (acyl-CoA synthetase long chain family member 5)
- ADAM5 (ADAM metallopeptidase domain 5 (pseudogene))
- ADRB2 (adrenoceptor beta 2)
- AFF1 (ALF transcription elongation factor 1)
- AGK (acylglycerol kinase)
- AKR1C1 (aldo-keto reductase family 1 member C1)
- AMH (anti-Mullerian hormone)
- ANGPT2 (angiopoietin 2)
- ANXA2P3 (annexin A2 pseudogene 3)
- APBA2 (amyloid beta precursor protein binding family A member 2)
- APOOL (apolipoprotein O like)
- AQP4 (aquaporin 4)
- ARHGAP44 (Rho GTPase activating protein 44)
- ARID5A (AT-rich interaction domain 5A)
- ATG2B (autophagy related 2B)
- ATG4B (autophagy related 4B cysteine peptidase)
- ATM (ATM serine/threonine kinase)
- ATP2B2 (ATPase plasma membrane Ca2+ transporting 2)
- ATP5F1C (ATP synthase F1 subunit gamma)
- ATP5PO (ATP synthase peripheral stalk subunit OSCP)
- AURKA (aurora kinase A)
- B4GALT4 (beta-1,4-galactosyltransferase 4)
- BAZ2A (bromodomain adjacent to zinc finger domain 2A)
- C19orf53 (chromosome 19 open reading frame 53)
- CABIN1 (calcineurin binding protein 1)
- CAPN2 (calpain 2)
- CARHSP1 (calcium regulated heat stable protein 1)
- CASP1 (caspase 1)
- CASP2 (caspase 2)
- CASP3 (caspase 3)
- CD244 (CD244 molecule)
- CDK2 (cyclin dependent kinase 2)
- CDKN1A (cyclin dependent kinase inhibitor 1A)
- CETN3 (centrin 3)
- CFLAR (CASP8 and FADD like apoptosis regulator)
- CLK4 (CDC like kinase 4)
- CNPPD1 (cyclin Pas1/PHO80 domain containing 1)
- CNTN2 (contactin 2)
- COBLL1 (cordon-bleu WH2 repeat protein like 1)
- COPB2 (coat protein complex I subunit beta 2)
- CORO1A (coronin 1A)
- CRIM1 (cysteine rich transmembrane BMP regulator 1)
- CROCC (ciliary rootlet coiled-coil, rootletin)
- CRYBB1 (crystallin beta B1)
- CYP1A1 (cytochrome P450 family 1 subfamily A member 1)
- CYP2C9 (cytochrome P450 family 2 subfamily C member 9)
- DCAF6 (DDB1 and CUL4 associated factor 6)
- DNAJC4 (DnaJ heat shock protein family (Hsp40) member C4)
- DNAJC9 (DnaJ heat shock protein family (Hsp40) member C9)
- DPP6 (dipeptidyl peptidase like 6)
- EFCAB14 (EF-hand calcium binding domain 14)
- ERC1 (ELKS/RAB6-interacting/CAST family member 1)
- EXD3 (exonuclease 3'-5' domain containing 3)
- EXTL1 (exostosin like glycosyltransferase 1)
- FCGR2C (Fc gamma receptor IIc (gene/pseudogene))
- FLJ11292
- FLNB (filamin B)
- GABRQ (gamma-aminobutyric acid type A receptor subunit theta)
- GART (phosphoribosylglycinamide formyltransferase, phosphoribosylglycinamide synthetase, phosphoribosylaminoimidazole synthetase)
- GFI1B (growth factor independent 1B transcriptional repressor)
- GLOD4 (glyoxalase domain containing 4)
- GTF2A2 (general transcription factor IIA subunit 2)
- HAUS6 (HAUS augmin like complex subunit 6)
- HGF (hepatocyte growth factor)
- HMBS (hydroxymethylbilane synthase)
- HNRNPL (heterogeneous nuclear ribonucleoprotein L)
- ICA1 (islet cell autoantigen 1)
- IGF2R (insulin like growth factor 2 receptor)
- IGFALS (insulin like growth factor binding protein acid labile subunit)
- ILRUN (inflammation and lipid regulator with UBA-like and NBR1-like domains)
- IMPG1 (interphotoreceptor matrix proteoglycan 1)
- INF2 (inverted formin 2)
- IRF5 (interferon regulatory factor 5)
- IRS4 (insulin receptor substrate 4)
- ITCH (itchy E3 ubiquitin protein ligase)
- ITSN1 (intersectin 1)
- JADE2 (jade family PHD finger 2)
- KARS1 (lysyl-tRNA synthetase 1)
- KCNA2 (potassium voltage-gated channel subfamily A member 2)
- KDSR (3-ketodihydrosphingosine reductase)
- LINC01565 (long independently transcribed non-coding RNA 1565)
- LPGAT1 (lysophosphatidylglycerol acyltransferase 1)
- LRIT1 (leucine rich repeat, Ig-like and transmembrane domains 1)
- MACF1 (microtubule actin crosslinking factor 1)
- MAP1LC3B (microtubule associated protein 1 light chain 3 beta)
- MBNL1 (muscleblind like splicing regulator 1)
- ME2 (malic enzyme 2)
- MTCL1 (microtubule crosslinking factor 1)
- MYL9 (myosin light chain 9)
- NAP1L1 (nucleosome assembly protein 1 like 1)
- NTRK2 (neurotrophic receptor tyrosine kinase 2)
- NUP210 (nucleoporin 210)
- NUS1P3 (NUS1 pseudogene 3)
- OLFML2B (olfactomedin like 2B)
- P3H2 (prolyl 3-hydroxylase 2)
- PAPPA2 (pappalysin 2)
- PCLAF (PCNA clamp associated factor)
- PNMA2 (PNMA family member 2)
- PRKCI (protein kinase C iota)
- PSMB10 (proteasome 20S subunit beta 10)
- PSMG1 (proteasome assembly chaperone 1)
- PTPRK (protein tyrosine phosphatase receptor type K)
- RAB11B (RAB11B, member RAS oncogene family)
- RAB3A (RAB3A, member RAS oncogene family)
- RAI14 (retinoic acid induced 14)
- RECK (reversion inducing cysteine rich protein with kazal motifs)
- SATB1 (SATB homeobox 1)
- SEC63 (SEC63 protein translocation regulator)
- SLC19A3 (solute carrier family 19 member 3)
- SLC39A8 (solute carrier family 39 member 8)
- SLF2 (SMC5/6 complex localization factor 2)
- SMNDC1 (survival motor neuron domain containing 1)
- SRGAP3 (SLIT-ROBO Rho GTPase activating protein 3)
- SSTR4 (somatostatin receptor 4)
- STAT5B (signal transducer and activator of transcription 5B)
- STUB1 (STIP1 homology and U-box containing protein 1)
- STXBP2 (syntaxin binding protein 2)
- TENT4A (terminal nucleotidyltransferase 4A)
- TIMM9 (translocase of inner mitochondrial membrane 9)
- TNIP1 (TNFAIP3 interacting protein 1)
- TOX4 (TOX high mobility group box family member 4)
- TPD52L2 (TPD52 like 2)
- TRAM2 (translocation associated membrane protein 2)
- UBE3B (ubiquitin protein ligase E3B)
- UBE3C (ubiquitin protein ligase E3C)
- URI1 (URI1 prefoldin like chaperone)
- VIPAS39 (VPS33B interacting protein, apical-basolateral polarity regulator, spe-39 homolog)
- VPS26C (VPS26 endosomal protein sorting factor C)
- YJU2 (YJU2 splicing factor homolog)
- YRDC (yrdC N6-threonylcarbamoyltransferase domain containing)
- ZMYM2 (zinc finger MYM-type containing 2)

Set: CPC009 VCAP 24H-BRD-K18724229-10.0
